Organism: Homo sapiens
Source: Enrichr library FANTOM6 lncRNA KD DEGs
Set type: genes differentially expressed after knockdown, knockout, mutation or overexpression of the named gene
Resource: https://fantom.gsc.riken.jp/6/

Up-regulated or higher (117):
LPXN, ZNF814, PAMR1, FAM167A, LINC03040, PAK1, STMN3, MT1L, TACR1, GDNF, MT1E, PSTPIP2, BZW1, TMEM35A, RNVU1-6, MT1F, SLC20A1, LOC122526782, RNVU1-21, FABP5, MMP1, CRIP1, ZNF321P, CEND1, RNU1-18P,
ZNF695, HOXA6, ZNF443, SLC35F2, HMGB1P5, TRIM7, STEAP1, ODC1, STRIP2, SSR3, LYN, OTULINL, TUBB3, WDR12, TSPAN14, MDC1, SMIM43, GNG2, MIR4444-2, MYEOV, LASTR, PTDSS1, ETV1, LINC02535, EXOSC2,
PPIH, GSTO1, CAMK1G, GAL, RNVU1-15, RNU1-1, NALCN, LRATD1, H4C3, CEP97, SLC22A4, EEF1AKMT1, STEAP3, PRSS3, HOXA9, LYRM4-AS1, MLKL, CCDC138, RIDA, TMEM255B, H2BC26, MFSD2A, H2AZ1, DIAPH2-AS1, CFAP184,
PRDM8, CA12, RAB11B-AS1, ADGRL4, RAET1G, LOC105375519, PLPP4, MMRN2, SYT11, THEMIS2, HOXA3, UPP1, H2AC25, MIR4999, RBM33-DT, DGKB, RAC2, ETV5, ENDOD1, TEX29, TRPA1, ACYP1, RNU1-27P, ELOVL4, LHX9,
HSPA14, SETMAR, LOC401312, H1-1, FZD1, ETV4, ZNF684, NTSR1, PRR5L, KIF9, DOCK4, S100A13, TRMT13, ESM1, OIP5, B9D2, THBD

Down-regulated or lower (424):
ABCC3, ABCC4, ABHD17A, ABTB1, ACADS, ACCS, ACLY, ACTC1, ADAMTSL5, AHCYL1, AKAP6, AKR1B1, ALDH3B1, AMPH, ANKLE2, ANKS3, ANPEP, ANTKMT, ANXA3, ANXA6, AP1G2, AP2A1, APEH, ARAP3, ARFRP1,
ARG2, ARHGEF10, ARL10, ARL6IP4, ARMC9, ARSK, ASPSCR1, ASTN2, ATAD3B, ATG16L2, ATG2B, ATP11A, ATP13A1, ATP6V0D1, B3GNT9, BDKRB2, BDNF, BICC1, BNIP3L, C12orf43, C1orf198, C1RL, C2orf68, CASK, CCDC144BP,
CCDC57, CCNL2, CCNY, CDH4, CDK10, CDK9, CEP57L1, CERCAM, CFD, CHFR, CHMP4B, CLIP2, CLK2, CLU, CNTNAP1, COL5A3, COX5B, CRELD1, CRTC1, CTC1, CTIF, CTSF, CYC1, CYSTM1, D2HGDH,
DAB1, DCUN1D5, DEAF1, DENND3, DENND4B, DGKD, DGKH, DGLUCY, DHPS, DNASE1L1, DNMT3A, DRC4, DSCC1, DUSP1, ECEL1P2, ECH1, EEFSEC, EFCAB11, EFNB2, EHBP1, ELN, EPB41L5, EPS8L2, ERAL1, EVI5L,
FAAP20, FAF1, FAM167B, FAM66B, FANK1, FAT4, FBLN5, FBXL6, FBXO2, FBXW5, FCHO2, FLNA, FOXN3-AS1, FRA10AC1, FZD7, GAA, GALNT11, GATD1-DT, GDAP1, GGA3, GGT7, GJC1, GLB1L, GLIS1, GLIS2,
GNAQ, GNPTG, GPI, GRHPR, GRIK2, GRIP2, GRN, GRTP1, GUCY1A2, H2AX, HAUS7, HDAC10, HECTD3, HECW2, HELZ2, HERC1, HLA-F, HLCS, HMBOX1, HSD11B1L, HSPB2, HSPB2-C11orf52, HSPB3, HSPB7, HSPG2,
HTT, ICAM1, IGF2BP2, IL1R1, IL32, IMPA2, INF2, INSIG1, INTS11, INVS, IQCN, IQSEC1, IQSEC2, ITFG1, ITGA3, ITGB3, JMJD7, JMJD7-PLA2G4B, KCNAB2, KDM4B, KHDC1, KIF13A, KIRREL1, KLHL22, KLHL29,
KLHL36, KMT2C, LAMA2, LAMB2, LDLRAP1, LFNG, LIMS2, LOC100130207, LOC124904942, LONP1, LOXL1, LPP, LRP1B, LRRC1, LRRN4CL, LTBP2, MACROH2A1, MADD, MAF, MAF1, MAGED4, MAN1C1, MAP3K2, MAP4K3, MAPK12,
MAPKAPK2, MED22, MEF2A, MEG3, MEGF6, MELTF-AS1, MEMO1, MICAL1, MICAL3, MLXIP, MOB3C, MOGS, MORC4, MOV10L1, MPDZ, MPHOSPH6, MPRIP, MRC2, MTA3, MTMR9LP, MVB12A, MVD, MVP, MYL5, MYO9A,
NAGLU, NAPRT, NDOR1, NETO1, NFAT5, NFKB2, NICN1, NID2, NLRC5, NRIP3, NSMCE2, NUAK2, NUB1, OAF, OAZ1, OPLAH, OSBPL8, P3H1, P3H4, PAQR5, PARP10, PAX8-AS1, PBX1, PC, PCED1A,
PCK2, PCSK7, PDE4A, PDE5A, PDGFD, PDGFRB, PDLIM7, PEA15, PGGHG, PHACTR2, PHETA2, PIAS4, PIEZO1, PIGQ, PIK3R2, PITPNB, PITPNM1, PITX1-AS1, PJA1, PJA2, PKN2, PLA2G4B, PLA2G4C, PLEKHA5, PLEKHG4,
PLEKHJ1, PLOD2, PLXNA1, PLXNC1, PNPLA4, PODN, POU2F1, PPARA, PPARG, PPP1R12C, PPP4C, PRR16, PRRT2, PRSS35, PRUNE2, PSMG4, PTK7, PTPN12, PTPN23, PTPRG, PWWP3A, PYCR1, RABL6, RAC3, RAI14,
RANGRF, RAPGEF1, RASA2, RECK, REPS1, RFNG, RHBDD1, RNF10, RNF123, RNPEPL1, ROR1, RORA, RPL3, RPL3P2, RRAS2, SAMD4B, SBF1, SCAF1, SCFD1, SCMH1, SCRN2, SDCCAG8, SDHAP2, SDHAP3, SEL1L3,
SELENOO, SEMA6A, SEPTIN5, SERPING1, SETBP1, SFSWAP, SHKBP1, SKP1, SLC12A4, SLC16A3, SLC25A23, SLC25A42, SLC27A1, SLC36A4, SLC38A4, SLC8A1, SLCO4A1, SMARCA4, SNAI3-AS1, SNHG31, SNORD43, SNX1, SNX29, SNX30, SOCS2,
SOCS2-AS1, SOCS5, SON, SPECC1, SPPL2B, SPRED2, SREBF2, ST7-AS1, STAT5B, SYNC, SYNE2, TAF6, TATDN3, TBC1D16, TBC1D17, TBX2-AS1, TEAD3, TGFBR3, THRB, TMEM106A, TMEM120A, TMEM129, TMEM131L, TMEM176B, TMEM220,
TMEM39A, TMEM47, TMTC1, TNC, TOM1L2, TOX, TPP1, TRANK1, TRAPPC10, TRAPPC6A, TRIOBP, TRIP11, TSEN54, TTYH3, TUBA1A, TUBGCP6, TUT4, TWSG1, UBA3, UBA7, ULK2, UNC5B, UNC93B1, USP24, USP43,
VASN, VEGFA, VEZT, VPS9D1, WASF3, WFDC1, WFDC21P, WNK1, WNT2B, WWOX, XXYLT1, ZBED3, ZDHHC8, ZMYM1, ZNF134, ZNF136, ZNF417, ZNF429, ZNF471, ZNF550, ZNF575, ZNF587B, ZSWIM4, ZSWIM6

Gene list: MFI2-AS1-ASO_G0228109_07-DEGs
